Vandetanib_NCI-H596
Homo sapiens, Harmonizome dataset Tahoe Therapeutics Tahoe 100M Perturbation Atlas

Vandetanib perturbation in NCI-H596 cell line (Tahoe Therapeutics)

Set type: drug perturbation
Association: gene-drug perturbation associations by differential expression of gene following drug perturbation
Measurement: gene expression by RNA-seq

Increased expression (100):
ELL2, PDE10A, PDE4D, GBE1, TRIO, LIMCH1, INHBA, MDM2, GOLGA4, MINDY2, SCFD1, FAM13A, KANSL1, ERO1A, PLOD2, PRRC2C, ANKRD17, PICALM, NPAS2, PTGES2, HSP90B1, VMP1, STC1, UBE2D3, EFNA5,
CD55, EGFR, ERC1, COPA, RICTOR, PKN2, OGA, AK1, CALU, MMAB, SEC31A, PDLIM5, CSNK1A1, SBF2, ARFGEF1, RPS23, EIF3A, TRA2A, GOLGB1, ELF2, SET, FBXO11, LUC7L3, PJA2, KTN1,
PTBP3, PRELID2, ARID4B, IARS1, RBM39, RORA, PTPN12, KMT2E, FOXP1, RPL35A, ERRFI1, NCOR1, ITGB1, TM4SF1, MATR3, PITPNC1, RAB6A, PDE8A, MON2, APLP2, APP, EXT1, P4HB, USP34, SREK1,
PSD3, ABL2, NFAT5, LRRFIP1, TPT1, FOXO3, HSPA5, ATP13A3, EIF1, ZMYM2, GARS1, CTNND1, KDM6A, ARHGAP26, P4HA1, RPLP0, GLG1, GNPDA1, ATXN1, FTH1, MBD5, LMAN1, SLC2A3, MAP3K2, KMT2C

Decreased expression (100):
UBC, PTMA, ZBTB20, GAPDH, NKD1, ROBO2, HSP90AA1, RPLP1, RPS3, ARHGEF12, MAML2, RPL23, HSPH1, NAV2, RPS16, ROBO1, SRRM2, SNX9, ANXA2, TCF7L2, MACF1, ACTN4, MT2A, NUP58, RPL26,
RLF, CALM2, HSP90AB1, PGK1, LMO7, JUN, ITGA6, SLC38A1, FN1, RTN4, SQSTM1, IREB2, RNASE1, SEMA3A, SOX4, RYBP, ANKIB1, RBM25, RPS8, RNF213, HNRNPA2B1, TNPO1, POLR2A, GMDS, MAP4,
RPL27A, NIPBL, ADAM9, UBE2Z, TPI1, SF3B2, RB1, IMMP2L, HNRNPK, YWHAB, HNRNPH1, MORF4L2, RPS27A, SENP5, FAF1, PPFIBP1, ROCK1, EGR1, DLG1, SP100, CEMIP, ARID1B, EEF2, ACTR2, ELOF1,
N4BP2L2, AHNAK, GNB1, FLNB, RAB7A, YWHAZ, LDHA, STAG2, SBNO1, JMJD1C, MCL1, HSPA9, GLS2, CELF1, SMURF1, RPL5, RERE, ZFR, LAMB3, VPS72, CHD9, CDC42BPA, H1-0, CHCHD2, CARD16
